Gene list: CPC005 A375 24H-trequinsin hydrochloride-10.0
Species: Homo sapiens
Database: Enrichr library LINCS L1000 Chem Pert
Set type: genes differentially expressed after treatment with a drug or compound
Resource: https://clue.io/

Up-regulated or higher (42):
CGGBP1, DBH, FUBP1, ERAP1, GOLGA2, RARB, NR2F6, AMDHD2, AKTIP, CHN2, ST3GAL6, NOX4, ATP5MJ, NPBWR2, BLOC1S1, DPYSL4, AKT1, PMPCA, HNRNPH3, KHDRBS3, PNLIPRP2, HESX1, APPBP2, PMP22, CEP97,
CDKN2D, ADAR, ARFGAP1, CALU, DCAF11, EPS8, NALF2, B9D2, ATF1, RNPS1, FDFT1, ADAM10, EHD1, ITGB3, KCNQ3, MARS1, SASH3

Down-regulated or lower (31):
ACSL5, AP1M2, APLNR, APOA1, APOE, ASGR1, ATF7IP, ATP6V0A1, ATRAID, ATXN2L, CD3E, CD84, CDC42, DDR1, DDX31, GP9, HDGFL3, HGD, HMBS, HNRNPH2, ITFG2, LILRB3, MVB12B, NOSIP, OXCT1,
PGRMC1, SEC61A2, SNTB2, TAFAZZIN, ZXDB, ZXDC
